ZSWIM9
Homo sapiens, Harmonizome dataset CM4AI KOLF21J CRISPRi Gene Perturbation Atlas

zinc finger SWIM-type containing 9 (NCBI Entrez Gene Database, 374920)

Set type: gene perturbation
Association: gene-gene perturbation associations by differential expression of gene A following perturbation of gene B
Measurement: gene expression by RNA-seq

Increased expression (268):
SLC22A16, NOXO1, TMEM40, FMO2, AMDHD1, BHLHE40, MXRA5, SIGLEC15, NKPD1, SH2D6, HGF, SLA2, SLC22A25, SCRT2, KCNAB3, MAP3K19, CDH15, C11orf91, NXPH3, DNAH8, ARHGAP40, GSTT2, LOC124903233, EOLA1, EPHB3,
ITGAL, OTP, HSD11B1, MYH7B, MS4A4A, MPP4, CASP4, ALOX15, HEATR9, SLC6A7, ARID3C, CADPS, HES2, FOXL1, GJA3, HLF, HMGCLL1, UPK3A, MYBPHL, NAPSA, CLEC12A, SBK3, CYP2E1, HCRTR1, ADAMTSL5,
OCSTAMP, OR7A17, VSX1, C3orf22, B3GALT2, KCNE3, C9orf152, OTUD6A, GFAP, PFDN4, PAX3, PKP1, HGD, B3GNT6, LONRF3, MUC5B, DDR2, DLL4, SLC28A2, WEE2, SPMIP11, PHF24, OTOF, ST6GALNAC1, ZG16,
TMIGD1, FRG2C, PKD2L1, SLC2A2, ABCC12, MYL10, SQOR, H3-5, SLURP2, OR56B2, LINC02268, CIMAP1B, SMIM35, TEX13C, H4C13, GARIN1A, CPLANE2, ACOD1, CLXN, C15orf62, GATA1, SP140, GOLGA6L4, SCN10A, AMBP,
MYH13, TFPI, DMP1, FOXD4, OR5H1, SYCP2, CBLN3, ULBP1, NHLRC4, MS4A3, RNF183, POU2F3, GDF6, BARX2, S100P, CCR4, TBX3, TFEC, TLR9, TAS2R3, ANKRD33, AQP7, DEFB107B, CLRN1, CXCR4,
CXCR6, ANKRD60, CYP2A6, TMEM203, AKNAD1, RSPH10B, PCDHGA4, CTNNA1, LCNL1, TTLL10, FOSB, ENTPD2, HSPB9, SPRN, CEACAM16, COL11A2, TBPL2, GP1BA, PCDHGB4, GAL3ST2, FNDC1, MUC17, RRH, B4GALNT1, IBSP,
DND1, RGS4, TMPPE, TRIM7, ERVV-1, IL27, CNR1, LMX1A, DRC7, ANKRD53, RBM20, VSTM1, ISL2, IL19, CDK20, HOPX, ZCCHC12, FOXS1, P2RX1, KLK12, ZNF596, TBX1, HLA-DQA1, BHLHA15, ZNF736,
NLRP1, TRPM2, CCDC166, MST1R, LRRC38, PPP1R3G, ZPLD1, ATP6V0D2, OR10G3, TGM3, PSMA8, LHB, TGM2, ZC3H11B, ANKRD30A, KRTAP13-4, KIAA1755, PCDHGA12, MAEL, LST1, ACTR3C, SLC38A11, SMCO1, FGF16, TWIST1,
TPH1, LHCGR, BRDT, FAT2, PTGER4, PPP2CA, PPP1R7, PIAS3, C11orf24, ZNF732, MEDAG, CRELD2, ALG2, ATE1, ARPP19, SAMD10, PRLR, OSBPL6, FHIP1A, JMJD1C, GABRA4, FOXN4, POU2AF1, UBE3B, ZNF841,
AOAH, CDC42BPA, GMPPA, MARS1, H2BC7, HCN2, CRYBG3, NDUFS4, TRMT11, PTMS, PRAG1, FKBP8, DUT, NADK, KCNH2, NLRX1, SHROOM2, MED27, UBE3A, CCDC192, LAD1, ATM, PGAM1, PPP2R2C, ERCC6L2,
CIB2, METTL23, PHF2, VDAC1, CPNE8, OSTC, NEK5, CNTRL, VPS11, SLC27A4, MTA2, PTN, SUV39H1, MMAA, RHD, PPP6C, SPPL2B, UTP11

Decreased expression (142):
TM6SF1, FGF20, ADCK5, SULT6B1, ZDHHC1, APC2, ACADS, FAM133A, MFAP2, ABCA9, FSCN3, BANK1, CCDC200, FGF22, OC90, SHISA7, PTH2, MPL, PRRT1B, SLC22A9, SLC22A7, OR6B1, AZU1, NTNG2, USP51,
TRPV4, SMIM36, TRPC7, ABO, LEKR1, APOBEC4, AGT, IFIT1, C16orf95, PDE6C, EPPIN, SLC25A45, ANKRD34A, TRPV3, MAPK15, APBB3, ABCG8, PCDHGB7, TPPP2, TTYH2, EPHA10, DYDC1, ZPBP, RAD9A, STRIT1,
ACOX3, ABHD12B, PIKFYVE, DENND2A, RSPO4, CA12, ALAD, THAP10, EME1, FKBP15, EFL1, ATG5, ZNF410, AARD, BMPR2, SSC5D, FZD9, GALNT6, POM121C, PFKM, LIMS2, ZNF70, RAC2, DIO2, STEAP1B,
COA6, MRRF, PROS1, CLCN5, PGF, PSMG4, TFAP2E, CD164L2, NANOGP8, COG8, RSPH3, UBL3, NMRK1, CDCA8, CSRNP1, SEC31B, ALYREF, INAVA, TKFC, RHBDL1, GAPDHS, C16orf54, DHDH, GDF3, NLGN4X,
CLIP3, AGBL1, BCAN, PURA, PABPC4, BLCAP, SLC9A8, STK32A, SDK2, NHS, TMEM94, RUVBL2, RDM1, DDX39B, POMGNT2, ARRDC2, SV2B, TLCD3B, PHF23, MYB, SYNGR2, ALKBH2, TM2D2, HEATR1, NUP160,
ALDH18A1, PRMT6, ATP8B3, HPS1, BAZ2B, FCSK, PARPBP, SLC16A14, PCF11, GIPC1, ACAT2, TMEM125, MAGEH1, RNASEH1, FASN, TSEN54, DOCK4
